Gene list: CPC001 HCC515 24H-pd 123319 ditrifluoroacetate-10.0
Species: Homo sapiens
Database: Enrichr library LINCS L1000 Chem Pert
Set type: genes differentially expressed after treatment with a drug or compound
Resource: https://clue.io/

Up-regulated or higher (62):
GULP1, RPL18, ASB4, WNT7A, SMYD3, ACAA2, CEP57, AP3S2, C11orf71, CNOT8, CCDC91, ZNF83, GBE1, ITGBL1, REEP4, NPEPL1, CDK10, CCND3, KCNK7, GK2, ESR1, PRCP, ATXN10, HSPA13, BTBD2,
APEH, CIB2, KDSR, AOX1, SOX11, AURKB, EHD1, CASP6, EDA2R, CRTC1, HESX1, PHKB, BUB1, PKLR, ETF1, ZNF821, ADRA1A, OR10J1, TRIM13, ATP8B2, ST3GAL6, BZW1, CSF2RA, WIPF2, IL16,
NPBWR2, ECEL1, AGO2, BTF3P11, CYTH1, HFE, ZNF839, ANK2, CDC45, NQO2, RAP1GAP, WSB2

Down-regulated or lower (61):
- COMT (catechol-O-methyltransferase)
- GM2A (ganglioside GM2 activator)
- CHD5 (chromodomain helicase DNA binding protein 5)
- MVB12B (multivesicular body subunit 12B)
- LOXL1 (lysyl oxidase like 1)
- CAPZB (capping actin protein of muscle Z-line subunit beta)
- PIGB (phosphatidylinositol glycan anchor biosynthesis class B)
- CAPN6 (calpain 6)
- CREM (cAMP responsive element modulator)
- ENPP1 (ectonucleotide pyrophosphatase/phosphodiesterase 1)
- NR3C1 (nuclear receptor subfamily 3 group C member 1)
- CYP3A43 (cytochrome P450 family 3 subfamily A member 43)
- NOX4 (NADPH oxidase 4)
- BCLAF1 (BCL2 associated transcription factor 1)
- ZWILCH (zwilch kinetochore protein)
- ARHGAP35 (Rho GTPase activating protein 35)
- NOSIP (nitric oxide synthase interacting protein)
- AMIGO2 (adhesion molecule with Ig like domain 2)
- CHRNA4 (cholinergic receptor nicotinic alpha 4 subunit)
- DTX2 (deltex E3 ubiquitin ligase 2)
- ATXN7L1 (ataxin 7 like 1)
- INPP5D (inositol polyphosphate-5-phosphatase D)
- SLC4A5 (solute carrier family 4 member 5)
- GRM1 (glutamate metabotropic receptor 1)
- CMAS (cytidine monophosphate N-acetylneuraminic acid synthetase)
- BRD3OS (BRD3 opposite strand)
- GPRASP3 (G protein-coupled receptor associated sorting protein family member 3)
- CALU (calumenin)
- TFAP2A (transcription factor AP-2 alpha)
- GFAP (glial fibrillary acidic protein)
- GPD2 (glycerol-3-phosphate dehydrogenase 2)
- COL10A1 (collagen type X alpha 1 chain)
- CA14 (carbonic anhydrase 14)
- NQO1 (NAD(P)H quinone dehydrogenase 1)
- ZNF395 (zinc finger protein 395)
- AGK (acylglycerol kinase)
- IMPDH1 (inosine monophosphate dehydrogenase 1)
- CACNA1I (calcium voltage-gated channel subunit alpha1 I)
- ABCA5 (ATP binding cassette subfamily A member 5)
- ZSWIM1 (zinc finger SWIM-type containing 1)
- CPNE6 (copine 6)
- DKC1 (dyskerin pseudouridine synthase 1)
- ADAM23 (ADAM metallopeptidase domain 23)
- CREB1 (cAMP responsive element binding protein 1)
- BCAT1 (branched chain amino acid transaminase 1)
- ITCH (itchy E3 ubiquitin protein ligase)
- SZRD1 (SUZ RNA binding domain containing 1)
- ANKRA2 (ankyrin repeat family A member 2)
- ARHGEF6 (Rac/Cdc42 guanine nucleotide exchange factor 6)
- ALPG (alkaline phosphatase, germ cell)
- TGFB1 (transforming growth factor beta 1)
- SLC37A4 (solute carrier family 37 member 4)
- ARHGAP25 (Rho GTPase activating protein 25)
- CYLD (CYLD lysine 63 deubiquitinase)
- GAS2 (growth arrest specific 2)
- DNASE1L1 (deoxyribonuclease 1 like 1)
- LOC100505650
- BIN3 (bridging integrator 3)
- CDC14B (cell division cycle 14B)
- ID2 (inhibitor of DNA binding 2)
- GPR161 (G protein-coupled receptor 161)
